Organism: Homo sapiens
Source: Enrichr library LINCS L1000 Chem Pert
Set type: genes differentially expressed after treatment with a drug or compound
Resource: https://clue.io/

Up-regulated or higher (183):
AASS ABCA5 ACAN ACAP1 ACSBG1 ACTG1 ADAM22 ADCYAP1 AKAP8L AKAP9 AKIRIN2-AS1 AKT1 ALAD ALOX5AP AMDHD2 ANKRA2 ANXA4 AOC4P APBA1 APOO ARHGAP28 ARID3B ARIH1 ARMC6 ATP10B
ATP2B1 ATPAF2 ATXN10 BAHCC1 BAP1 BCL7C BDH2 BIN1 BTD C1orf116 C1QA C1QB C6orf62 CACNA1D CACNA1G CAPN10 CASP10 CCDC6 CCND2 CD44 CD59 CDK13 CDKN2D CEP104 CETN1
CFH CHD8 CHMP3 CLEC10A CLTB COX7C CPLX2 CSF2RA CSNK2A1 CSTF2T CTBP1 CTDP1 CTNNA2 CWH43 CXCL13 CYLD CYP46A1 CYP51A1 DCN DDX28 DDX31 DKK3 DLEC1 DPM2 DSTN
DYRK2 DYSF ECH1 EI24 ELAC2 ELF5 EPHA2 EPS8L1 ERBB3 ERBIN FAM174C FAM234B FGF6 FLJ42627 FOXF1 FRY GALNT2 GFAP GJD2 GNAS GRK6 GSTT2 GTSE1 GUCA1A H2BC4
HBB HCFC2 HCG4B HEATR1 HFE HIVEP3 HMBS HNRNPA3 HSPA13 HTATSF1 IDH2 IDH3B IER3IP1 IFT20 IKBKB IKBKE INKA2 ITCH ITGA2B ITGB1 ITGB5 JUN KANSL2 KDM3A KRT14
L1CAM LAX1 LMF2 LPIN1 LSM14A MAB21L1 MAPKBP1 MLNR MPIG6B NPR2 NPRL3 NR4A2 NTRK2 NUP42 NUSAP1 ODR4 PAX4 PKP3 PLEKHH3 PLPBP PNP POU5F1P4 PPP2R5B PPP2R5C PRC1
PSMA2 PSMA7 PTGES PTMA PWP1 RAD50 RASL12 REG1CP RNF19B RPAIN SCAMP1 SERPINA6 SH3BP5 SNHG32 SOWAHC STK38 STUM SULT1E1 TAF1A TBC1D1 TCF12 TCTN3 THAP1 TLCD3A TRAM2
TRDN UCP3 VWA7 WASHC5 ZNF16 ZNF821 ZNF83 ZRSR2

Down-regulated or lower (171):
CASP10, PAICS, GNPAT, GYPB, GANAB, HAND2, ADH5, NRAS, ASAH1, STXBP2, ABHD6, DDR1, RPAP1, PIGB, HBQ1, MEST, AFM, VIPAS39, CLINT1, CTNNA1, NHLRC2, GABBR2, CLCA1, ALPK3, FAU,
CRIPT, BNC2, ADM, ITFG2, ICAM3, SKIC2, BIN3, TAP1, TBC1D31, DST, GPR161, MNAT1, CLTB, HSPA1A, ST7, ARNT2, DDX47, ELAVL1, GART, CRYGA, TRAPPC6A, DCAF7, CD164, CD47, CCHCR1,
TPD52L2, GNAI3, EPHB2, CRY1, ATXN7L1, ABHD2, GRM4, DOCK9, EIF1, EAF2, LHX1, CD80, LYRM1, SHB, RPS6KA1, ACTN4, CEP135, CHD3, AARS1, EFCAB14, CD4, CRYGB, ELK4, IGFBP3, NPEPL1,
SMNDC1, FAM193A, CDY1, EPB41L1, FOXO4, PSMB10, NOC2L, CROCC, HS3ST1, CLCNKB, FAM163A, SRC, ACAN, B4GALT7, ETAA1, FOXG1, AKAP13, PAK6, TIAM1, HAO1, FLJ11292, HNRNPDL, NT5DC2, CYP2W1, PECR,
GRN, GALR3, FHL1, COPB2, WIPI1, ASMT, ADAM20, FPR1, HFE, ADGRG3, IL6, CANT1, FSHB, ARAP2, FPGT, FAM174B, CPA4, XPNPEP3, AKR1D1, HDGFL3, FADS1, ALDH3B1, ADGRE5, DVL2, ADNP2,
BLMH, DUSP10, FZD4, RPS6, GRIN1, USP14, CNOT6, FLJ13224, FANCL, EML3, IHH, FN1, CSTF1, ATRX, DLK2, NOP14-AS1, PIK3C2B, SESN1, CALCRL, DSP, HSF1, MGRN1, ARPP19, NET1, TIMCC,
CENPC, DCTN3, FCGR2C, FOXJ1, H2BC8, OXSM, TRIB1, UTP25, CALM3, GNB1, FAM120A, CENPN, ESYT1, FAM135A, ZNF586, CRYGC, ACTG1, ALDH18A1, MAP4K4, GABPB1-IT1, PCM1

Gene list: CPD002 MCF7 24H-digitoxigenin-10.0
